Set: Liver RNA M6 Module (Red) PMID26900923
Species: Homo sapiens
Database: Enrichr library HDSigDB Human 2021
Study: PMID:26900923
Set type: gene signatures collected for Huntington's disease research
Resource: https://www.hdinhd.org/

Genes (64):
- GPX2 (glutathione peroxidase 2)
- CKMT1B (creatine kinase, mitochondrial 1B)
- CYP2C19 (cytochrome P450 family 2 subfamily C member 19)
- ACTA2 (actin alpha 2, smooth muscle)
- PIP5K1B (phosphatidylinositol-4-phosphate 5-kinase type 1 beta)
- RGS13 (regulator of G protein signaling 13)
- SACK1E (scaffolding CK1 anchoring protein E)
- REG1A (regenerating family member 1 alpha)
- OLFM4 (olfactomedin 4)
- UGT1A10 (UDP glucuronosyltransferase family 1 member A10)
- GOLM1 (golgi membrane protein 1)
- CA9 (carbonic anhydrase 9)
- SLC9A4 (solute carrier family 9 member A4)
- CYP2C9 (cytochrome P450 family 2 subfamily C member 9)
- DMBT1 (deleted in malignant brain tumors 1)
- CYP2C18 (cytochrome P450 family 2 subfamily C member 18)
- CLIC6 (CLIC family member 6)
- ACTG2 (actin gamma 2, smooth muscle)
- LY6D (lymphocyte antigen 6 family member D)
- CAPN13 (calpain 13)
- ATP10B (ATPase phospholipid transporting 10B (putative))
- ITGB6 (integrin subunit beta 6)
- ADGRG7 (adhesion G protein-coupled receptor G7)
- UGT1A9 (UDP glucuronosyltransferase family 1 member A9)
- SPINK4 (serine peptidase inhibitor Kazal type 4)
- AQP5 (aquaporin 5)
- B4GALNT2 (beta-1,4-N-acetyl-galactosaminyltransferase 2 (SID blood group))
- DUOX2 (dual oxidase 2)
- LRRC26 (leucine rich repeat containing 26)
- NDNF (neuron derived neurotrophic factor)
- CTRB2 (chymotrypsinogen B2)
- MUC4 (mucin 4, cell surface associated)
- SDCBP2 (syndecan binding protein 2)
- VSIG2 (V-set and immunoglobulin domain containing 2)
- SLC9A2 (solute carrier family 9 member A2)
- SPTSSB (serine palmitoyltransferase small subunit B)
- GPA33 (glycoprotein A33)
- CNN1 (calponin 1)
- MYH11 (myosin heavy chain 11)
- SLC26A3 (solute carrier family 26 member 3)
- CKMT1A (creatine kinase, mitochondrial 1A)
- SLC52A3 (solute carrier family 52 member 3)
- DUOXA2 (dual oxidase maturation factor 2)
- THBS4 (thrombospondin 4)
- S100G (S100 calcium binding protein G)
- FLRT3 (fibronectin leucine rich transmembrane protein 3)
- CTRB1 (chymotrypsinogen B1)
- REG1B (regenerating family member 1 beta)
- UGT1A6 (UDP glucuronosyltransferase family 1 member A6)
- SLC9A3 (solute carrier family 9 member A3)
- FA2H (fatty acid 2-hydroxylase)
- CHIA (chitinase acidic)
- LMOD1 (leiomodin 1)
- GCNT3 (glucosaminyl (N-acetyl) transferase 3, mucin type)
- UGT1A8 (UDP glucuronosyltransferase family 1 member A8)
- UGT1A7 (UDP glucuronosyltransferase family 1 member A7)
- ZNF239 (zinc finger protein 239)
- TMC5 (transmembrane channel like 5)
- GP2 (glycoprotein 2)
- TRIM46 (tripartite motif containing 46)
- SERPINB5 (serpin family B member 5)
- CCKAR (cholecystokinin A receptor)
- MUC1 (mucin 1, cell surface associated)
- RET (ret proto-oncogene)
